nemaline myopathy DOID-3191 mouse GSE3384 sample 973
Mus musculus, Enrichr library Disease Perturbations from GEO

Study: GSE3384
Set type: genes differentially expressed in disease samples or models against controls
Resource: http://www.ncbi.nlm.nih.gov/geo/

Up-regulated or higher (412):
4833439L19Rik, Aamdc, Abcb4, Abcf1, Acaa2, Acadm, Actc1, Actg1, Actn3, Adrm1, Adsl, Ahnak, Aimp2, Ak1, Akr1a1, Akt2, Amd2, Amy1, Anapc5, Ank1, Ankrd2, Anxa6, Aplp2, Apoe, Arf1,
Arhgdia, Arpc2, Arpc4, Art1, Atf4, Atox1, Atp1b3, Atp2a2, Atp5f1c, Atp5f1e, Atp5po, Atp6v0c, Atp6v0d1, Atp6v0e2, Bag3, Bckdk, Bcl6, Bhlhe40, Bin1, Bpgm, Bsg, Ca3, Cacna1s, Cacng1, Capns1,
Cavin1, Ccdc6, Cct4, Cct7, Cd63, Cd74, Cd99, Cdc37, Cdk2ap1, Cfd, Chchd10, Clcn1, Clip1, Cmbl, Cnbp, Cog6, Col1a1, Col4a2, Col6a1, Copa, Copb2, Cops6, Cox5b, Cox6a1, Cox6a2,
Cox7a2l, Cox8b, Crat, Cs, Csde1, Csrp3, Ctbp1, Ctsd, Dag1, Dbi, Ddb1, Dnaaf10, Dnaja3, Dscaml1, Dusp1, Dym, Ech1, Eef1a1, Eef1a2, Eef2, Egln1, Egln2, Eif1, Eif3c, Eif3d,
Eif3g, Eno1b, Epn2, Etfb, Fabp3, Fam120a, Fem1a, Fkbp1a, Flot2, Fmod, Fth1, Ftl1-ps2, Gabarap, Gdpd3, Glrx3, Glycam1, Gm11353, Gm12693, Gm15772, GM19558, GM20341, Gm6570, Gnai2, Gnas, Golga4,
Gorasp2, Gpam, Gpc1, Gpi1, Grina, Gsk3a, Gstp1, Gtpbp4, Gys1, H19, H2-Aa, H2-D1, H2-K1, H2-K2, H2-Q7, H2af-ps2, H3c14, Hadhb, Hbs1l, Hcfc1r1, Hcn2, Hdac2, Higd2a, Hk1, Hk2,
Hmgn1, Hoxd8, Hsd17b10, Hsp90ab1, Hspa1a, Hspb2, Idh2, Igfbp6, Igkc, Igkv6-23, Il11ra3, Ilrun, Isoc1, Itm2a, Itm2b, Bri3, Jak1, Jund, Kdelr1, Klhl21, Laptm4a, Larp1, Ldb3, Lgals1, Lmna,
Ltap1, Ltbp4, Ly6e, Maf1, Map1lc3a, Map1lc3b, Map7d1, Mapk12, Mapk14, Marchf6, Mb, Mdh2, Med27, Mef2d, Mfge8, Mgst3, Mlf2, Morf4l1, Mrpl4, Mrpl51, Mtch2, Myf6, Myh1, Myh14, Myh7,
Myl12b, Myl2, Myl3, Myom1, Myoz1, Napa, Nav2, Ndfip1, Ndrg2, Ndufa11, Ndufa2, Ndufa3, Ndufa7, Ndufa8, Ndufa9, Ndufb10, Ndufb11, Ndufb3, Ndufb7, Ndufb8, Ndufb9, Ndufs3, Ndufs5, Ndufv1, Nek7,
Nfib, Nfic, Nfix, Nfkb1, Nipsnap2, Noct, Nr4a1, Nrap, Nudt4, Numa1, Nutf2, Oaz1-ps, Ogdh, Oxt, Padi2, Park7, Pcbp1, Pcbp2, Pcp4l1, Pdcd5, Pdhb, Pfkm, Pgam2, Pgk1, Phpt1,
Pkia, Pkig, Pkm, Plec, Pnpla2, Polr2l, Pptc7, Prdx1, Prkar1a, Prnp, Prpf8, Psma3, Psma7, Psmb3, Psmc1, Psmd11, Psmd4, Psmd6, Psmd7, Ptp4a1, Ptp4a3, Pum2, Pygm, R3hdm1, Rab11b,
Rabac1, Rac1, Rack1, Raf1, Ramp1, Rbm3, Rbm38, Rbx1, Rcan1, Rere, Rmnd5a, Rnasek, Rnf10, Rnf11, Rpl10a, Rpl13, Rpl18, Rpl19, Rpl21, Rpl23a, Rpl27a-ps4, Rpl28, Rpl3, Rpl34, Rpl36,
Rpl6, Rpl7, Rpl7a, Rpl8, Rplp0, Rps10, Rps15a, Rps16-ps2, Rps17, Rps19, Rps2, Rps23, Rps27a, Rps3, Rps3a1, Rps4x, Rps5, Rps7, Rraga, Rsrp1, Rtn2, Rtraf, Rxrb, Ryr1, S100a6,
Samm50, Sar1a, Saraf, Scd1, Scn1b, Scx, Sdhb, Sdhc, Sdhd, Selenot, Serpinb6a, Sfr1, Sgca, Sgcg, Shisa5, Six1, Slc25a20, Slc25a25, Slc35b1, Smad4, Smdt1, Smpd1, Snrpd2, Sod1, Spag7,
Sparc, Sqstm1, Add1, Srpra, Stim1, Stoml2, Suclg1, Sumo1, Sumo3, Sun2, Svil, Swi5, Sypl2, Tab2, Thap12, Thbs1, Timm23, Tle5, Tm9sf2, Tmed4, Tmem119, Tmem160, Tmem43, Tnnc1, Tnni1,
Tnnt1, Tom1, Tpm2, Tpm3, Tprg1l, Trim28, Tuba1c, Tuba4a, Txnl4a, Ubac1, Ubap1, Ubap2, Ubb, Ubc, Ube2r2, Ube2v1, Ubl3, Ubl5, Ubr4, Unc119b, Uqcc2, Uqcr11, Uqcrc1, Uqcrc2, Vamp5,
Vcp, Vps28, Vti1b, Wbp1l, Wfs1, Wsb2, Xirp1, Xpr1, Yipf4, Ywhaz, Zbtb17, Zkscan14

Down-regulated or lower (188):
Gm4983, Tnnt3, Rps6, Uqcr10, Bpnt2, Hbb-b1, Ptms, Clk1, Qdpr, Hmox1, Wdr77, Cacna2d1, Kcnj11, Ccng1, H1f2, Ptp4a2, Uvrag, Ndufa13, Erv4, Aopep, Aldoa, Col9a1, Rpl22l1, Jtb, Krtap5-1,
Pex14, Plk3, Atp5f1a, Tln1, Twist2, Tnnc2, Or4c3d, Dnpep, F7, Gng5, Sgip1, B2m, Spats2, Mknk1, Eno3, Csprs, Tef, Trim43b, Fkbp8, Nr1d2, Slc25a4, Rpl37a, Arl1, Efna3, Pgm2,
Pla2g1b, Limk1, Slc25a11, Slc37a4, Csnk2b, Selenbp2, Gm14326, Rnf26, AI314034, Nfs1, Ifi27, Ctps1, Acta1, Mid1ip1, Chchd3, GM19286, Eif4a1, Gm14632, Ghr, Myom2, Sparcl1, Cox7b, Zfp106, Trim27, Myadm,
Cyp2e1, Ap1s1, H2-T18, Adk, Mt3, Coq10a, Ube2b, Ppp1r18, Sypl1, Mlf1, Gstm2, Cox7c, Rhoc, Uqcc1, Ginm1, Tff1, Sprr2e, Immt, Pnrc1, Cbfb, Usp9x, Cyp2c39, Calm2, Fhl1, Hba-a1,
App, Psmc6, Myl1, Snu13, Atp2a1, Zfp125, Casq1, Rrp9, U90926, Lamp1, Psmd1, A4galt, Acyp2, Rap1gap, Cd24a, Kmt5a, Txn1, Inpp4a, Rplp1, Sem1, Gm2889, Ckm, Uqcrb, Gaa, Pdk4,
Sprr2g, Ggnbp1, Gsn, Dcn, Rnaset2a, P4hb, Pcdha12, Mef2c, Ndufc1, Pvalb, Elac2, Eif4a2, Rpl37, Adh7, Acads, Sprr2j-ps, Ccnl2, Tpt1, Ppp1r3c, Erdr1x, 2610042L04Rik, Gapdh, Nudt3, Cfl2, Crybb2,
Sgk1, Gm10221, Phka1, Hrc, Me1, Ndufa5, Uqcrq, Ldha, Polr2a, Ero1a, Polr2m, Rnf167, Dvl1, Srsf5, BC094435, Aco2, Rsph1, Agl, Tspo, Rtn4, Myh4, Prkaca, Hgs, Hap1, Cycs,
Ift88, Calm1, Atp5mj, Cox6c, Nrdc, Ybx3, Zfand5, Tmem70, Slc30a3, Prkar2a, Tbc1d10a, Vps26a, Htra2
